CPC009 HA1E 6H-BRD-K56593336-10.0
Homo sapiens, Enrichr library LINCS L1000 Chem Pert

Set type: genes differentially expressed after treatment with a drug or compound
Resource: https://clue.io/

Up-regulated or higher (50):
ALG12, ANK2, BAZ2A, BCL2L10, BFSP1, C5, CAST, CDHR1, CFAP68, CROCCP3, CTF1, DCTN5, DICER1, DTL, EDA, EPHX2, ERLIN1, ESR1, GYS1, HIC2, HSP90B1, HSPH1, IER3, IGHM, KCNJ12,
MELK, MOG, NOX1, NR2F6, P2RY13, PHGDH, PNLIPRP2, PTK2B, PWP1, SLC27A3, SPATA6, ST8SIA3, SYNGR3, TAF4, TNK2, VWA7, ZNF586, ZNF839, ZNF84, ZNF93, ZNHIT1, ZNRF4, ZP2, ZPBP, ZRSR2

Down-regulated or lower (43):
DDX3X CXCR5 RECK MAPKAPK2 APMAP RNMT BIN3-IT1 DYNLL1 NTRK2 ARID5B CD3E NFIB ABCG1 P2RY14 HBS1L COPS8 L1CAM DPT NALF2 BLNK FAIM PTPN13 NUS1P3 MFNG COX7C
ADAMTS7 TMEM109 DGCR6L TP53BP1 BMP7 HLA-DRA IL6ST EYA2 APOOL CPNE3 CDC14B BTF3P11 IGHM ARHGAP25 MCTP1 GABBR2 ABHD2 CMPK1
